Organism: Homo sapiens
Source: Enrichr library LINCS L1000 Chem Pert
Set type: genes differentially expressed after treatment with a drug or compound
Resource: https://clue.io/

Up-regulated or higher (52):
- ACSF2 (acyl-CoA synthetase family member 2)
- ADH5 (alcohol dehydrogenase 5 (class III), chi polypeptide)
- ANKRA2 (ankyrin repeat family A member 2)
- APEH (acylaminoacyl-peptide hydrolase)
- ASGR2 (asialoglycoprotein receptor 2)
- ASMTL (acetylserotonin O-methyltransferase like)
- ATOSB (atos homolog B)
- ATP5F1D (ATP synthase F1 subunit delta)
- ATP6V1E1 (ATPase H+ transporting V1 subunit E1)
- BRCA2 (BRCA2 DNA repair associated)
- BRF2 (BRF2 general transcription factor IIIB subunit)
- CAND1 (cullin associated and neddylation dissociated 1)
- CAPG (capping actin protein, gelsolin like)
- CCND2 (cyclin D2)
- CDH17 (cadherin 17)
- CETN3 (centrin 3)
- CLEC16A (C-type lectin domain containing 16A)
- DAPK1 (death associated protein kinase 1)
- ECPAS (Ecm29 proteasome adaptor and scaffold)
- ENDOU (endonuclease, poly(U) specific)
- FAH (fumarylacetoacetate hydrolase)
- FEZ2 (fasciculation and elongation protein zeta 2)
- HACD3 (3-hydroxyacyl-CoA dehydratase 3)
- IDUA (alpha-L-iduronidase)
- ITGA5 (integrin subunit alpha 5)
- KIAA0319L (KIAA0319 like)
- LIMCH1 (LIM and calponin homology domains 1)
- LOX (lysyl oxidase)
- MBNL1 (muscleblind like splicing regulator 1)
- MLNR (motilin receptor)
- NEUROG3 (neurogenin 3)
- NOX4 (NADPH oxidase 4)
- NPAT (nuclear protein, coactivator of histone transcription)
- NR0B1 (nuclear receptor subfamily 0 group B member 1)
- NR0B2 (nuclear receptor subfamily 0 group B member 2)
- NR4A1 (nuclear receptor subfamily 4 group A member 1)
- NYX (nyctalopin)
- OLFML2B (olfactomedin like 2B)
- OR1D2 (olfactory receptor family 1 subfamily D member 2)
- OTOF (otoferlin)
- PDS5A (PDS5 cohesin associated factor A)
- PLP2 (proteolipid protein 2)
- PPP6R1 (protein phosphatase 6 regulatory subunit 1)
- RBMS1 (RNA binding motif single stranded interacting protein 1)
- RECK (reversion inducing cysteine rich protein with kazal motifs)
- SHTN1 (shootin 1)
- SMG7-AS1 (SMG7 antisense RNA 1)
- SPR (sepiapterin reductase)
- TBC1D1 (TBC1 domain family member 1)
- TPI1 (triosephosphate isomerase 1)
- WASHC3 (WASH complex subunit 3)
- WFDC8 (WAP four-disulfide core domain 8)

Down-regulated or lower (114):
A4GALT, ACAT1, ACAT2, AKAP17A, ALDH7A1, ALOX5AP, ALX1, ANO10, ANPEP, APC2, API5, APLNR, ARHGAP35, ARHGEF18, ARID4B, ARPC2, ARRB2, ASIC2, ASS1, BACE2, BCLAF1, BLVRA, BTD, BTF3, BTK,
CA5BP1, CACNB1, CALR, CASP2, CASP5, CCHCR1, CCL16, CCT3, CD207, CD24, CD300A, CD40, CDK10, CDK19, CENPM, CHEK1, CIRBP, CISD1, CLIC4, CNOT4, COASY, COG7, COPS8, COPZ1, CPNE6,
CREB3L1, CTSS, CTSZ, CUL4B, CXCR3, DBP, DCAF13, DDX27, DENND3, DLEC1, DOCK6, DR1, DUSP4, DUT, EBF2, EBP, ELAVL1, ELP5, EPB41L1, ERAL1, ETF1, EXOC6B, FANCI, FBRS, FGFR2,
FSHB, GDNF, GFI1B, H4C4, HADH, HFE, HMGCR, IGHM, IL1R1, INPP1, KHDC4, LHCGR, LSR, MAPKAPK5, METRN, MRPS16, NOTCH1, NRCAM, NSUN6, OPLAH, OR10J1, PIN1, POLE2, PPIL2, PRB1,
PYGL, RAI14, RRN3, SEC22B, SMARCA4, TGFBR2, TICAM1, TMCO1, TRAPPC11, TSPAN6, WASHC4, WIPI1, ZNF586, ZWILCH

Set: CPC009 MCF7 24H-rifapentine-10.0
